Gene set: CPC011 PC3 6H-cytarabine-10.0
Species: Homo sapiens
Database: Enrichr library LINCS L1000 Chem Pert
Set type: genes differentially expressed after treatment with a drug or compound
Resource: https://clue.io/

Up-regulated or higher (18):
AGER, ANO10, APOE, ASAP3, BCR, BEX4, C6orf62, CASKIN2, CNOT4, FOXG1, GHRHR, GYG2, IFNA2, NOS3, NPAS1, OR10J1, PHKB, TIPARP

Down-regulated or lower (27):
- ACOT13 (acyl-CoA thioesterase 13)
- AMPD2 (adenosine monophosphate deaminase 2)
- ASB1 (ankyrin repeat and SOCS box containing 1)
- ATP2B1 (ATPase plasma membrane Ca2+ transporting 1)
- ATP5MJ (ATP synthase membrane subunit j)
- BAD (BCL2 associated agonist of cell death)
- BTN3A1 (butyrophilin subfamily 3 member A1)
- C2CD2 (C2 calcium dependent domain containing 2)
- CCL18 (C-C motif chemokine ligand 18)
- CD47 (CD47 molecule)
- CD84 (CD84 molecule)
- FTSJ1 (FtsJ RNA 2'-O-methyltransferase 1)
- GCAT (glycine C-acetyltransferase)
- GPATCH3 (G-patch domain containing 3)
- GRK3 (G protein-coupled receptor kinase 3)
- HGF (hepatocyte growth factor)
- HROB (homologous recombination factor with OB-fold)
- ITGB5 (integrin subunit beta 5)
- KRT31 (keratin 31)
- LSR (lipolysis stimulated lipoprotein receptor)
- MYL9 (myosin light chain 9)
- OXCT1 (3-oxoacid CoA-transferase 1)
- PRPF18 (pre-mRNA processing factor 18)
- PRUNE1 (prune exopolyphosphatase 1)
- PSME2 (proteasome activator subunit 2)
- RPN1 (ribophorin I)
- TFDP1 (transcription factor Dp-1)
